# TIC-10

Organism: Homo sapiens
Source: Enrichr library LINCS L1000 Chem Pert Consensus Sigs
Set type: genes differentially expressed after treatment with a drug or compound
Resource: https://maayanlab.cloud/sigcom-lincs/#/Download

Up-regulated or higher (243):
RGS5 SERPINB3 LDHB NPY1R GPRC5B ABAT TSPAN5 IDE CXCL5 GPD1L TCN1 FAIM2 ID4 AFF1 FGF13 UPK1B GALNT7 NRN1 GTPBP8 SLC44A4 CNOT4 STC1 DHFR CYBA AGT
SUV39H1 SERINC5 LYZ PSD3 AFP MATN2 PIK3R1 PCP4 NR3C1 SPRR3 ISL1 FTO GYG1 GABRP SDC2 PEG3 CFB EPHA3 RARRES1 TNFAIP3 SCRG1 EFHD2 HAPLN1 AHSG HNRNPL
ENC1 CST3 DAZAP2 KHDRBS3 AHNAK CYCS ELP5 CTSS NME4 PFKP ALDH1A3 E2F2 PFKL GLB1 IDH2 MXI1 CDCA4 DHRS3 SPOCK1 AKAP12 DMTN ANXA6 SH3YL1 MAN1A1 ADAMTS1
TNFAIP6 ALDH5A1 LTF FOXC1 YBX3 HSD11B1 NR1D2 GLUL APOL1 PCDH9 BEX1 RGS4 KRCC1 DNTT EIF5A ITGB1BP1 STEAP1 GNAI1 MYLK EIF2S3 GAS1 NID2 SLC16A1 STK26 LYN
EAPP AMACR C3 ACTG2 NRIP3 GNAL CXCL6 IFRD2 ASCL1 CASP2 SLC39A14 LZTFL1 TF ZBTB18 METRN BMP4 APOA2 SLC25A37 CSRP2 BHLHE41 PBX3 SPAG4 CSGALNACT1 PTPRD PSCA
TBC1D1 CLEC11A ZCCHC14 SORD NTS CDC20 TGIF1 PDE8B MMP12 HIPK3 CLDN10 GANAB CNN1 SPARC SVIL SERPINA3 TMT1A CCK TMEM47 SFRP1 SATB2 CTSO PPP1CC ACOX2 BAG2
NKX3-1 FABP7 MMP16 DACT1 TOMM20 USP7 PLN CHPT1 APOA1 VCAN ATP2B4 IRX5 GAD1 TCEAL2 SERPINB7 NUCKS1 TARP SYNM ZBTB38 HLF FLOT2 KCNJ16 CDH2 MUC5AC CFI
MSL1 TRPS1 MSMB SORBS1 WWTR1 PER2 TSPYL5 CDC42 NUDT9 SSX2IP IMPDH2 RAB13 WNT5A HS3ST3A1 FGFR3 GGPS1 NUDT11 MYH11 PRKCA NPTN RNF128 MGP OAT HAT1 RBP1
C7 USP11 TENT5C GPX2 PLBD1 NME5 PDE1A ANKRD6 KLF2 PTGIS TUBB6 AZU1 ALDH2 ITPR1 LRIG1 FAM216A FKBP14 ADD3 MPO SULF1 PROM1 KRAS SERPINF1 CDKN1B APOO
COBL CKB SERPINB4 TPM2 IQCK PGC NPY TFPI PDE4B ADGRE5 ELANE PPM1H PLOD2 HS3ST1 SLC25A12 SLC4A4 TXNIP ARHGAP6

Down-regulated or lower (249):
ABCC3, ABHD4, ADGRF5, ADGRG2, ADH1B, ADIPOQ, AICDA, AKAP9, AKR1C1, AKR1C2, AKR1C3, ALDH3A2, ALOX5AP, AMIGO2, AMOTL2, ANPEP, ARNT2, ARPP19, ASNS, ASS1, ATF3, ATP8A1, BCAR3, BEX3, BIRC3,
BTG3, C1QA, C1QB, C4BPA, CA4, CADM1, CAMK2N1, CAV1, CCN1, CCR7, CD163, CD48, CD55, CD69, CD93, CDH5, CEACAM1, CHAC1, CHMP6, CHN1, CHST1, CIAO3, CKM, CLCA1, CLEC2B,
CLEC3B, CLIC5, CLIP2, CNIH4, CR2, CREB1, CSF2RB, CTSC, CXADR, CXCL13, CXCL14, CXCL2, CYBRD1, CYP4B1, DACH1, DDAH1, DEFA5, DHDDS, DKK2, DLC1, DNAJC12, DNASE1L3, DST, DSTN, DUSP5,
EBI3, EDN1, EGFL6, EGR2, EIF1AY, EMP1, EMX2, EPB41L3, EPHA2, EPHB2, EXT1, F2RL1, FABP4, FAM50A, FBLN1, FBN2, FBXL12, FCGBP, FGG, FLRT3, FSTL1, FUT1, FZD10, FZD2, GADD45A,
GAPDH, GAREM1, GBP1, GCNT3, GIMAP6, GPR171, GPR65, HBB, HOPX, HPGD, HPGDS, HPSE, HSPA6, IER2, IFI27, IFI44, IFI44L, IFI6, IGF2BP3, IGFBP4, IL13RA2, IL32, ILF2, INHBB, INSM1,
ISG15, ITGB1, KDM5D, KLF4, KLHL41, KRT14, KRT20, KRT7, L1CAM, LAMP3, LAPTM4B, LGALS4, LIF, LIMCH1, LPCAT1, LPL, LRRC8D, LSM5, MB, MCL1, MEST, MFAP2, MGLL, MLPH, MMP19,
MX1, MX2, MYH2, MYL1, MYL2, MYOT, NAV2, NEDD9, NETO2, NINJ2, NNMT, NOTCH1, NQO2, NRBF2, NRCAM, NVL, NXN, ORC1, PAPSS2, PCK1, PDLIM5, PEG10, PELI1, PELO, PFDN4,
PHLDA2, PIGB, PLA1A, PLA2G4C, PLAAT3, PLAC8, PLEKHM1, PLXNC1, PMM2, POGK, PON3, PPL, PTGER4, RAB38, RARRES2, RBCK1, RGS1, RIT1, RNASE1, RND3, RPS4Y1, RPS6KA2, RSAD2, RTN1, RTN2,
RUNX3, S100A2, S100A8, SAMSN1, SCGB1D2, SCGB2A2, SCNN1A, SEC23B, SFTPA2, SFTPB, SFTPC, SFTPD, SH3BP4, SH3GLB1, SHC1, SLAMF1, SLC26A3, SLC39A8, SLC7A11, SLN, SLPI, SNX11, SOX11, STAB1, TACSTD2,
TDO2, TFEC, THBS1, TIGAR, TIMM8B, TIMP3, TKTL1, TLR7, TMSB15A, TNNC1, TNNC2, TNNI1, TNNI2, TPM3, TRIB3, TSPAN4, TTC39A, TXN, UGT2B17, UPP1, VDR, WIPI1, ZNF586, ZSWIM8
